Organism: Homo sapiens
Source: Enrichr library RNAseq Automatic GEO Signatures Human
Set type: genes differentially expressed between conditions of a GEO RNA-seq study

Up-regulated or higher (250):
AACSP1, ABR, AC012314.1, AC012314.2, AC012314.3, AC012314.4, AC012314.5, AC012314.6, AKT1, ALDH1L2, ALDH4A1, APBB1, APEH, APRT, ARF5, ARHGEF25, ARMC5, ASL, ASMTL, ASNS, ASS1, ATP6V1F, AURKAIP1, BLVRB, BOC,
BSG, BST2, C1RL, CHAC1, CHGA, CHMP2A, CNN2, COL26A1, CPSF1, CPSF1P1, CPXM1, CRABP2, CTDSP1, CTSF, CUEDC2, CUL7, CUL9, CUZD1, CYC1, CYP26A1, DCXR, DDAH2, DDIT4, DGCR6L, DNPH1,
DPP7, DUSP4, DUSP6, DVL2, EDF1, EEF1A2, EEF2, EIF4EBP1, ELOB, ERCC2, FBP1, FGFR3, FKBP8, FLNA, FLOT2, FST, FXYD6, GADD45GIP1, GAS6, GCAT, GET3, GPC2, GPM6A, GPS1, GPT2,
GREB1L, GRIA4, GRK6, GSTP1, GSTT2B, H1-2, H1-4, H1-5, H2AC12, H2AC13, H2AC14, H2AC17, H2AC18, H2AC20, H2AC6, H2AC8, H2BC12, H2BC6, H3C1, H3C10, H3C11, H3C2, H3C6, H3C7, H4C1,
H4C11, H4C14, H4C16, H4C4, HES6, HLA-A, HSD17B14, ID2, IFT140, IGDCC3, IGFBP5, INHBE, ISYNA1, JDP2, KCNJ2, KCNQ2, KIF1A, KLF15, LAMTOR4, LINC02693, LOC102724560, LRP1B, LZTR1, MACROH2A2, MAF,
MAP2, MAPK12, MATK, MCM5, MDK, MEIS3, MFGE8, MLST8, MMRN1, MOCOS, MRPL28, MUS81, NDUFA11, NDUFA13, NFATC4, NIBAN2, NR2F6, NSMCE1, OAZ1, ODC1, OPLAH, P3H3, PAX7, PCBP4, PCDHA6,
PCED1A, PCK2, PDE10A, PDE9A, PDZD4, PFKL, PGGHG, PHC1P1, PHGDH, PHPT1, PHYH, PKDCC, PKN1, PLCD1, PLCG2, PLLP, PNMA2, PRDX2, PRDX5, PRKAA2, PRMT1, PRSS8, PRTG, PSAT1, PTPN5,
PTPRT, PYCR1, RAB25, RARRES2, RASL10B, RFXANK, RGL2, RIMS3, RP1-34B20.21, RP11-1415C14.3, RP11-561N12.1, RP11-561N12.8, RP11-73M18.2, RPL18, RPL18A, RPL35, RPL36, RPL8, RPLP2, RPS15, RPS19, RPS28P7, RPS5, RUSF1, RUVBL2,
SEMA6D, SESN2, SF3B5, SFRP1, SHMT2, SIX6, SLC16A14, SLC1A4, SLC1A5, SLC25A6, SLC43A1, SMIM10L2A, SOX1, SOX3, SPATA20, SSC4D, ST6GALNAC5, ST6GALNAC6, STC2, STUB1, TBX15, TCEA2, THAP4, TIMM17B, TLE5,
TM7SF2, TMEM129, TMEM141, TMEM219, TNNI3, TNNT1, TRAF7, TRIB2, TRIM60P18, TSC22D3, TTC38, TTLL1, VARS2, VASH1, VEGFA, VPS16, VPS28, WBP1, WSCD1, ZEB1, ZIC1, ZNF251, ZNF358, ZNF619, ZNF736

Down-regulated or lower (250):
ABCA6, ABCG2, ABHD12B, AC024162.2, AC066615.1, AC104304.4, ACOT11, ADAM19, ADAM32, ADAMTS16, ADGRG2, AHNAK, AJAP1, AL358113.1, ANKRD20A19P, ANKRD20A8P, ANO4, ANXA2, APOL6, ARSL, ATXN3, BAMBI, BICD1, BNIP3P17, BNIP3P28,
BNIP3P30, BNIP3P31, BNIP3P36, C4BPB, CACHD1, CAV1, CCDC141, CCDC144A, CCDC169, CCDC186, CCDC80, CCNYL1, CDK6, CEMIP2, CFAP69, CHODL, CHST9, CLEC4E, COL21A1, CRYBG3, CSPP1, CTC-360J11.4, CTD-2311M21.2, CYP46A1, DACT1,
DELEC1, DNAH11, DPPA2, DYNAP, EBF2, EDNRB, EEIG2, EPB41L4A, ERVFRD-1, ETS1, FAM111B, FAT4, FBXO15, FGF2, FGF4, FILIP1L, FKBP11, FLRT2, FMN1, FREM1, FRK, FZD5, GABRQ, GBP4, GCNT4,
GDA, GDF3, GJA1, GNRHR2, GPC1, GSTM1, GSTM2, GUCY1B1, H1-1, HAPLN1, HAS2, HAS3, HEG1, HHLA1, HNRNPA1P29, HNRNPA1P54, HSD17B2, HSPA5, IDO1, IFIT2, INO80C, INPP4B, IQCF3, IQGAP1, IQGAP2,
ITGA1, JAZF1, JRK, KCNAB1, KCNB1, KDR, KIF5C, KLB, KLHL4, KLRD1, KYNU, LHFPL5, LRFN5, MAB21L3, MAML2, MET, MGAT4C, MIPOL1, MT-ATP8, MT-ND1, MT1E, MTND1P19, MTRNR2L6, MYORG, MYSM1,
NEB, NEDD4, NKX1-2, NLRP10, NLRP7, NODAL, NTNG1, NTS, NUS1, OR51Q1, OR5H8, OR7E12P, PAICSP7, PAX6, PAX8, PCDHA10, PCDHAC2, PCDHGA10, PCSK1, PCSK5, PCSK9, PDE4D, PDK1, PDLIM1, PDPN,
PHACTR2, PHLDB2, PIWIL2, PLBD1, PLK2, PLP1, PRAC1, PRDM7, PRSS12, PTCH1, PUS7L, RABGGTB, REL, RESF1, RGPD1, RGPD2, RP11-248C1.3, RP11-341N2.5, RP11-354K4.1, RP11-646I6.3, RP11-701H24.9, RP5-1000K24.2, RPL3P4, RTP1, RUNX1T1,
RYR2, SBSPON, SCGB3A2, SELENOI, SERINC5, SERTAD4, SESTD1, SGK3, SKIL, SLC10A1, SLC1A3, SLC22A3, SLC6A6, SLCO4C1, SLFN12L, SLITRK6, SMARCA2, SMG7, SPINK5, SPOCK3, SPTLC3, SYCP2L, SYT1, SYT14, SYT16,
SYT3, TAC4, TAS2R18P, TEK, TFPI2, TIMP4, TMEM212, TNFAIP6, TRABD2A, TRHDE, TRIML2, TRPC6, TTN, UGT1A1, USO1, VAT1L, VCAN, VN1R85P, VN1R87P, WNT3, XAF1, XIRP2, ZNF208, ZNF252P, ZNF257,
ZNF280D, ZNF37A, ZNF430, ZNF480, ZNF492, ZNF525, ZNF558, ZNF578, ZNF611, ZNF626, ZNF66, ZNF675, ZNF676, ZNF681, ZNF701, ZNF721, ZNF724, ZNF728, ZNF729, ZNF849P, ZNF860, ZNF90, ZNF98, ZNF99, ZYG11A

Set: Transcription-Dependent Self-Renewal Factor U2Af1 GSE119700 2
Study: GSE119700
